# CPC004 HA1E 24H-piplartine-10.0

Organism: Homo sapiens
Source: Enrichr library LINCS L1000 Chem Pert
Set type: genes differentially expressed after treatment with a drug or compound
Resource: https://clue.io/

Up-regulated or higher (96):
ACAD8, ADA, ADAMTS7, ADRA1A, ARHGAP19, ATP8B2, AURKA, BBX, BCL2L10, BMP7, BSPRY, C11orf71, CA4, CCDC59, CCND2, CCR3, CD163, CD44, CEP104, CLEC16A, DICER1, DLEC1, DPT, DST, DTL,
EPS8, FERMT2, FGFR3, GAL, GTF2E2, HSP90B1, HSPH1, HUNK, IER3IP1, IFT81, IGHM, IMPG1, INSL6, INVS, ITGA10, ITGB3, ITM2B, ITPK1, ITSN1, JAK3, KDM4C, KHSRP, KIF18B, KIF1B, KNL1,
KRT4, LASP1, LHX3, MELK, MRM1, MTMR7, NFIB, NOX4, NPTN, NR0B1, NR0B2, NR2F6, NREP, NUSAP1, PAGR1, PAQR4, PBX1, PEG10, PIH1D1, PITPNM1, PMEPA1, PMP22, PMPCA, PNLIPRP2, PRCP,
PRNP, PRPF18, PTPRF, RAD50, RASA1, RBFOX1, RNF34, RNH1, SNX3, ST3GAL6, TADA3, TAF1A, TCF12, TNK2, UTP14A, ZNF355P, ZNF821, ZNF83, ZNF91, ZWILCH, ZWINT

Down-regulated or lower (109):
- DENR (density regulated re-initiation and release factor)
- CACNB1 (calcium voltage-gated channel auxiliary subunit beta 1)
- CRB1 (crumbs cell polarity complex component 1)
- MAPKAPK2 (MAPK activated protein kinase 2)
- EDNRB (endothelin receptor type B)
- EPCAM (epithelial cell adhesion molecule)
- SSBP2 (single stranded DNA binding protein 2)
- BABAM2 (BRISC and BRCA1 A complex member 2)
- FCHSD2 (FCH and double SH3 domains 2)
- KAT6A (lysine acetyltransferase 6A)
- ARHGAP28 (Rho GTPase activating protein 28)
- CCNC (cyclin C)
- CCND3 (cyclin D3)
- HCG4 (HLA complex group 4)
- CYP2A7 (cytochrome P450 family 2 subfamily A member 7)
- JMJD6 (jumonji domain containing 6, arginine demethylase and lysine hydroxylase)
- EYA2 (EYA transcriptional coactivator and phosphatase 2)
- CASP10 (caspase 10)
- STAT5B (signal transducer and activator of transcription 5B)
- WASHC5 (WASH complex subunit 5)
- INF2 (inverted formin 2)
- FGFR1 (fibroblast growth factor receptor 1)
- ASPH (aspartate beta-hydroxylase)
- BCR (BCR activator of RhoGEF and GTPase)
- APIP (APAF1 interacting protein)
- CCDC33 (coiled-coil domain containing 33)
- ENDOU (endonuclease, poly(U) specific)
- CDHR1 (cadherin related family member 1)
- TWF2 (twinfilin actin binding protein 2)
- PSMD9 (proteasome 26S subunit, non-ATPase 9)
- LIPA (lipase A, lysosomal acid type)
- TSPAN3 (tetraspanin 3)
- HTT (huntingtin)
- ALDH18A1 (aldehyde dehydrogenase 18 family member A1)
- DHX34 (DExH-box helicase 34)
- CDC37 (cell division cycle 37, HSP90 cochaperone)
- DRAM1 (DNA damage regulated autophagy modulator 1)
- OXA1L (OXA1L mitochondrial inner membrane insertase)
- ARL4D (ARF like GTPase 4D)
- ATG3 (autophagy related 3)
- GJB1 (gap junction protein beta 1)
- APBB2 (amyloid beta precursor protein binding family B member 2)
- AOC1 (amine oxidase copper containing 1)
- NUS1P3 (NUS1 pseudogene 3)
- BBIP1 (BBSome interacting protein 1)
- CCN2 (cellular communication network factor 2)
- EIF3M (eukaryotic translation initiation factor 3 subunit M)
- CCL18 (C-C motif chemokine ligand 18)
- ARRB2 (arrestin beta 2)
- SATB1 (SATB homeobox 1)
- SMNDC1 (survival motor neuron domain containing 1)
- KIF20A (kinesin family member 20A)
- ABCD2 (ATP binding cassette subfamily D member 2)
- ERLIN1 (ER lipid raft associated 1)
- CPS1 (carbamoyl-phosphate synthase 1)
- CALU (calumenin)
- FCRL2 (Fc receptor like 2)
- CELF2 (CUGBP Elav-like family member 2)
- TRMT5 (tRNA methyltransferase 5)
- CA12 (carbonic anhydrase 12)
- GYG2 (glycogenin 2)
- CLPX (caseinolytic mitochondrial matrix peptidase chaperone subunit X)
- NAXD (NAD(P)HX dehydratase)
- ANKRD10 (ankyrin repeat domain 10)
- FAIM (Fas apoptotic inhibitory molecule)
- CTRL (chymotrypsin like)
- GDPD5 (glycerophosphodiester phosphodiesterase domain containing 5)
- NPAT (nuclear protein, coactivator of histone transcription)
- GAD2 (glutamate decarboxylase 2)
- CCHCR1 (coiled-coil alpha-helical rod protein 1)
- HBS1L (HBS1 like translational GTPase)
- AGK (acylglycerol kinase)
- BCAT1 (branched chain amino acid transaminase 1)
- DDX3X (DEAD-box helicase 3 X-linked)
- GBE1 (1,4-alpha-glucan branching enzyme 1)
- CD180 (CD180 molecule)
- ITGB3BP (integrin subunit beta 3 binding protein)
- ATP9A (ATPase phospholipid transporting 9A)
- TMCO1 (transmembrane and coiled-coil domains 1)
- CLN8 (CLN8 transmembrane ER and ERGIC protein)
- RECK (reversion inducing cysteine rich protein with kazal motifs)
- DECR1 (2,4-dienoyl-CoA reductase 1)
- ING1 (inhibitor of growth family member 1)
- DKK3 (dickkopf Wnt signaling pathway inhibitor 3)
- USP6NL (USP6 N-terminal like)
- NOTCH1 (notch receptor 1)
- LOXL3 (lysyl oxidase like 3)
- TP53BP1 (tumor protein p53 binding protein 1)
- FBXL12 (F-box and leucine rich repeat protein 12)
- ATP2B3 (ATPase plasma membrane Ca2+ transporting 3)
- GPER1 (G protein-coupled estrogen receptor 1)
- ARPC2 (actin related protein 2/3 complex subunit 2)
- HARS1 (histidyl-tRNA synthetase 1)
- ARID5B (AT-rich interaction domain 5B)
- MAPK13 (mitogen-activated protein kinase 13)
- CENPS (centromere protein S)
- PIK3R4 (phosphoinositide-3-kinase regulatory subunit 4)
- AP3D1 (adaptor related protein complex 3 subunit delta 1)
- AUP1 (AUP1 lipid droplet regulating VLDL assembly factor)
- ABLIM1 (actin binding LIM protein 1)
- DEPDC5 (DEP domain containing 5, GATOR1 subcomplex subunit)
- BIN3-IT1 (BIN3 intronic transcript 1)
- UFM1 (ubiquitin fold modifier 1)
- NGRN (neugrin, neurite outgrowth associated)
- XBP1 (X-box binding protein 1)
- CD6 (CD6 molecule)
- GINS2 (GINS complex subunit 2)
- CAPG (capping actin protein, gelsolin like)
- AICDA (activation induced cytidine deaminase)
